# LJP007 HEPG2 24H-CGP-60474-0.04

Organism: Homo sapiens
Source: Enrichr library LINCS L1000 Chem Pert
Set type: genes differentially expressed after treatment with a drug or compound
Resource: https://clue.io/

Up-regulated or higher (63):
- ACKR3 (atypical chemokine receptor 3)
- TAGLN2 (transgelin 2)
- ADGRL1 (adhesion G protein-coupled receptor L1)
- SCD5 (stearoyl-CoA desaturase 5)
- LAPTM4B (lysosomal protein transmembrane 4 beta)
- CASP1 (caspase 1)
- SSX1 (SSX family member 1)
- IL6 (interleukin 6)
- MDFIC (MyoD family inhibitor domain containing)
- HBB (hemoglobin subunit beta)
- TXNIP (thioredoxin interacting protein)
- HTATIP2 (HIV-1 Tat interactive protein 2)
- TRAK2 (trafficking kinesin protein 2)
- DUSP5 (dual specificity phosphatase 5)
- CAPN1 (calpain 1)
- IL2RA (interleukin 2 receptor subunit alpha)
- STC1 (stanniocalcin 1)
- IL2RB (interleukin 2 receptor subunit beta)
- DUSP10 (dual specificity phosphatase 10)
- ANXA1 (annexin A1)
- SOCS3 (suppressor of cytokine signaling 3)
- BHLHE41 (basic helix-loop-helix family member e41)
- IFITM1 (interferon induced transmembrane protein 1)
- COL5A2 (collagen type V alpha 2 chain)
- TMC5 (transmembrane channel like 5)
- GALNT12 (polypeptide N-acetylgalactosaminyltransferase 12)
- NELL2 (neural EGFL like 2)
- GPATCH8 (G-patch domain containing 8)
- WDTC1 (WD and tetratricopeptide repeats 1)
- CCR7 (C-C motif chemokine receptor 7)
- F13A1 (coagulation factor XIII A chain)
- ATP1A1 (ATPase Na+/K+ transporting subunit alpha 1)
- TNFAIP2 (TNF alpha induced protein 2)
- S100A10 (S100 calcium binding protein A10)
- PER3 (period circadian regulator 3)
- SUSD4 (sushi domain containing 4)
- CLDN10 (claudin 10)
- TNFAIP6 (TNF alpha induced protein 6)
- TWIST1 (twist family bHLH transcription factor 1)
- ENO1 (enolase 1)
- GPR183 (G protein-coupled receptor 183)
- ASPN (asporin)
- SFN (stratifin)
- UCHL1 (ubiquitin C-terminal hydrolase L1)
- DUSP22 (dual specificity phosphatase 22)
- CD55 (CD55 molecule (Cromer blood group))
- COL11A1 (collagen type XI alpha 1 chain)
- PLAC8 (placenta associated 8)
- SERPINB9 (serpin family B member 9)
- TSPAN6 (tetraspanin 6)
- GFPT2 (glutamine--fructose-6-phosphate transaminase 2)
- EGFL6 (EGF like domain multiple 6)
- ITK (IL2 inducible T cell kinase)
- PHLDA1 (pleckstrin homology like domain family A member 1)
- BLMH (bleomycin hydrolase)
- CST3 (cystatin C)
- COL10A1 (collagen type X alpha 1 chain)
- MMP19 (matrix metallopeptidase 19)
- TNC (tenascin C)
- PPL (periplakin)
- CLDN4 (claudin 4)
- P4HTM (prolyl 4-hydroxylase, transmembrane)
- NQO2 (N-ribosyldihydronicotinamide:quinone dehydrogenase 2)

Down-regulated or lower (62):
MARCKS, NR2F2, CCNB2, GLS, ACSL3, SERPINA3, APOD, AKAP1, JMJD6, TGFBR2, FGB, SCD, IGHM, ATP1B1, PCDH9, BEX1, GYG1, IDI1, KLK11, GLUL, CDC20, CYTL1, SRGN, FABP7, RFTN1,
MELK, PNP, LTF, PLEKHM1, PSMG1, NUDT9, TFF3, TPD52L1, TLE4, MCAM, JCHAIN, KPNA2, CHORDC1, HEATR1, IGL, TM4SF1, NARS1, IPO13, ID3, DLK1, CDH2, ACD, MTUS1, HSPA8, IGKV1-5,
TCF4, XBP1, CD24, TOP2A, MAGED2, GLRX, PAPSS2, PTPRK, TLE1, IGKC, SFRP1, EPHA3
